Organism: Homo sapiens
Source: Harmonizome dataset LINCS L1000 CMAP Chemical Perturbation Consensus Signatures
Set type: small molecule perturbation
Association: gene-small molecule associations by differential expression of gene following small molecule perturbation
Measurement: gene expression by L1000 assay

Increased expression (231):
RPS27A, TOP2A, RPL28, RPS21, RPL22, CBFA2T3, CXCR4, CCN3, MAPK13, STAP2, ISLR, FTL, ACKR3, RPL6, MCOLN3, COL21A1, GFI1B, EFNB2, PAMR1, RPS3A, WWOX, RGS9, ADGRG3, RAI2, TRIM58,
MNDA, EXTL2, CCN4, TUBB1, PPP1R15A, STK25, FKBP1B, MMP12, SLCO4C1, CALCB, ELAPOR1, SPON2, ZMYND10, ALAS2, PALM, DALRD3, CNDP2, SKP2, JHY, GNB1, FGF9, RALA, H6PD, FRAS1, RPS15A,
UBA7, SRD5A1, LRIG1, NFE2, NCF1C, INTS11, REN, USP20, SLC35D2, ATF5, C11orf21, NPR2, GAREM1, DFFB, DBP, PENK, SOX17, PIERCE1, HBBP1, DDAH1, SFRP4, VPS9D1, KLF4, MAD1L1, DYNC2LI1,
P2RY14, SCAND1, H2AX, RND3, MLH3, KDM5D, ATP7B, CHP2, MINPP1, SLFN12, KDM4C, SLC4A1, CDS1, HPS1, RNF187, PTGS1, MYCL, PHYHIP, FMO1, SPRY2, GP5, ADRA2C, SLC44A4, NDUFV1, GYPE,
TRIB2, EGFL6, MBOAT2, TPK1, H1-10, COL5A1, PDZK1IP1, H2AZ1, IRF3, PLCH2, BBOF1, SCGN, DNAI4, PLCB1, SAXO6, AMPH, DCN, SCGB1D2, CLCA2, PRKAR2B, KATNBL1, DMTN, ZNF516, RRAS, WNT5A,
HBQ1, EN2, PRRG4, ZC3H12A, COL16A1, IGF2BP2, WHRN, ARG1, TP53I11, NMT2, CIT, ZNF556, ZNF423, IL33R, ACKR4, TSC22D2, CD74, CD160, MAP2K2, KRT1, HSPA1A, PYCARD, RNF208, FBXL4, VEGFB,
GSTK1, PDGFD, TNFRSF14, CCNA2, OLFML1, CCDC106, DYNC2H1, EGOT, IRF1, TBXA2R, DNAI7, GPR6, CEP43, SYNE1, RHCE, PMAIP1, DYNLRB1, FAM117A, ZDHHC18, ANKRD6, PRKD2, PTEN, PAPOLG, PNMA2, WFDC1,
VSTM4, PPM1H, UROD, BMP2, ASAP2, SNAPC1, RAP2B, XCL1, AHSP, SLC24A3, ITGAM, MYLIP, TBX3, ATP6V0E2, GPM6B, HBD, SLIT2, ABCA2, GPRC5D, VRK3, TMEM120B, COPS7A, KAZN, PARG, RAPGEFL1,
AGPAT1, CPQ, CNPPD1, ZSCAN18, RECK, FGFR3, AKR7A2, JUND, TPBG, TMEM50A, CTSL, PRUNE1, DNAH7, OPTN, HEY2, CXCL8, S100A9, HBZ, SERPINB8, TRAF6, VSIG10, CRAT, IFIT2, PPP1R7, AKAP10,
AMPD2, LRP1, MAPK9, SIPA1L1, PPP2R5E, TNFSF13

Decreased expression (341):
NME1, GPR75, DLX4, CNGA1, ADI1, GADD45A, LPAR2, XRCC6, UBASH3A, HERC2P3, PDE6H, GJC1, OR10J1, DRG1, PRND, FAM131B, JPT2, R3HCC1L, TNFSF8, CLEC2D, EMILIN2, NENF, AMIGO2, PPT1, PITPNB,
SLC6A1, POPDC2, PLS3, LINC03124, MAB21L2, MYH4, BTNL2, LPAL2, B3GALT1, DMRT1, EIF2S3, KCNIP1, CCRL2, OLR1, RLBP1, ATAD5, PLIN1, ART3, NELFCD, KANSL3, BRME1, BRINP3, QPCTL, FBXO24, GGTLC2,
YBX1, TFCP2L1, OR3A1, SIRPA, GRK4, NTSR1, TMED10, NR2C2, SP140, PROP1, PI15, POP1, MBTPS1, GRHPR, MOBP, TBXAS1, CRYGA, GNMT, EN1, CCDC177, CCIN, CITED1, VHL, GRB14, SSX7,
RPL37A, PLSCR2, SMCP, UFC1, BRS3, PTPRO, SLCO4A1, OR10C1, CD4, ITIH4, KCNA2, DESI1, RPL31, ANKHD1, ELOB, LENEP, HBE1, AICDA, NSA2, RPS4X, STAMBPL1, GGCT, MAPK8, CTNNA3, SSTR1,
SLC13A4, PFDN2, CTPS1, EPPIN, A4GNT, SOCS7, FSCN3, GPATCH4, KCNJ8, GRIK3, RBPJL, CYLC2, UQCR10, TNFSF15, IFNA21, ASB7, VDAC2, ATXN3L, FCN3, ERVMER34-1, OR11A1, PIK3R5, CBL, PVT1, RPS23,
HOXA2, ABCA6, PMS2P4, PTPN14, YME1L1, ZNF613, GPC5, CHRNA5, CSE1L, CRISP2, CLSPN, NDUFB4, RPL19, HSF2BP, ASH1L, TNFAIP1, GPR35, MYH11, FAM66D, USH2A, NOTCH4, CXXC4, NDUFA6, CHCHD2, FRS2,
TBR1, LPAR4, ESD, UTP18, CHM, RAP1A, ZNF208, GGCX, TCP11, HSBP1, RPL32, C22orf46P, SSR1, MELTF, CASP2, WNT10B, UBE2I, PDHA2, INSL6, TRIM23, NACA, COX7C, GGA2, HPSE, MALL,
OR7A17, PDC, CFL1, DDX46, FCN2, KLF15, CNPY3, RPS18, CD40LG, ZXDB, PCDHGC3, MTREX, FAM76A, EDC3, PRSS21, GTF3C5, MDM2, TNNI3K, KCNJ10, RGS13, STXBP5L, SCRG1, CEPT1, GOT2, ATP5PB,
TSPO, WDR76, ADPRH, ARHGAP28, PSMG1, SLC12A2, FER, GABRR1, MATR3, B3GAT1, METTL16, ZP2, CRYBA1, DISC1, MLNR, SLC6A7, GAS8-AS1, ACSL6, PES1, IDH3A, RNASEH1, LHX2, H4C1, PACC1, PAICS,
CACNA1C, XRCC2, NIN, TMA7, RSPH6A, C6, GJB4, WNT3, MET, UGGT1, CD3G, NOCT, SMG7-AS1, DAB1, ANKRD7, HOXC13, RTCB, SIGLEC9, CTNNAL1, MOG, PSMD11, MYCNOS, C1QL1, NPHP1, PREX2,
MYO7B, WDR4, ADRA1D, TRIM45, CRX, RTRAF, RPL21, LPA, CYP2U1, ANGEL1, AVPR2, GINS2, DKC1, FAT1, ZNF440, AGGF1, IK, MYH15, EMC7, AGFG2, ELK4, HGFAC, POP4, TSPY1, TAPT1,
NOX1, CDC14A, SCD, DBF4B, PRAMEF12, RPL4, PAFAH1B2, ITFG1, PDE4B, FRMD8, DAP3, NUDT21, AK2, ASPHD1, CARD14, MAU2, TNFRSF10D, NFYB, DDX25, CST5, RAN, TAB2, CHRM3, OR1A1, RND2,
AKAP6, CLCN2, RPGRIP1, EEF1B2, GATA4, TOMM22, KCTD20, CETP, CSNK1G1, PSMA7, CYB5B, TCP11L1, TMEM59, DNASE2B, MEPE, EIF2S2, TOE1, CDY1, IMPG2, IMMT, PLEKHA8P1, APOL6, SLC8A1, CHAT, ZNF221,
GPR22, NEUROD2, OPRM1, PPY2P, CRTC3, FOLH1B, GRIA1, RPE65, ALDH7A1, CORO1C, CAMK4, OR10H2, PURG, MTA2, PRDM11, TBCA

Set: BRD-K87743988
